Organism: Mus musculus
Source: Enrichr library Drug Perturbations from GEO
Set type: genes differentially expressed after treatment with a drug or compound
Resource: http://www.ncbi.nlm.nih.gov/geo/

Up-regulated or higher (285):
0610005C13Rik, 2410004B18Rik, 2510022D24Rik, 3830403N18Rik, A230006K03Rik, AA407331, AA408396, AA414903, AA517841, AA517864, AA536748, Abcc3, Acp3, Acy3, Adam17, Adig, Adra2a, Prg3, Alb, Anxa10, Arg2, Ascl2, Asl, Astn1, Atp4b,
Atp5mc1, Atrx, AU020206, BC147527, Bcl7b, Bhmt, C76132, C76332, C76472, C77144, C77681, C79452, Ca5a, Cacnb2, Calcrl, Capn9, Ccn1, Ccr1l1, Cd19, Cd59b, Cd70, Cdkn2a, Ceacam9, Ciapin1, Ciz1,
Clcnka, Cmah, Cort, Cphx1, Crip1, Crip2, Cripto, Crx, Gip, Cyp2a12, Cyp2b9, Cyp4a10, D12Ertd216e, D2Ertd127e, D530037H12Rik, D7Ertd59e, D930048N14Rik, D9Ertd720e, Dbf4, Dbp, Dcaf8l, Defa24, Degs2, Dhcr24, Dmd,
Dmkn, Dmtn, Dppa3, DXErtd242e, Edn1, Egfl8, Eif3f, Eif4e, Entpd5, Epha8, Eps8, F2rl3, Fam110a, Fam111a, Fbxl12, Fcer1a, Fcgr2b, Fgg, Figla, Foxa3, Foxg1, Fut7, Fzd9, Gata5, Gbx2,
Gcg, Gch1, Gcnt2, Get4, Gjb5, Gm13290, Gm6654, Gmfg, Gnrh1, Gpr132, Grid1, Gucy2e, Gzmk, H2-M3, H2-Oa, Hamp, Hcls1, Hlx, Hoxa3, Hoxa5, Hoxb6, Hoxc5, Hoxd12, Htr1b, Htr2b,
Htr3a, Ifitm6, Ifnb1, Igh-VJ558, Ighv1-54, Igtp, Il2, Isl1, Itih1, Itpr1, Ivl, Kcnd1, Kcne5, Kcnj2, Kcnk3, Kif5c, Klra9, Kpna4, Krt25, Krtap14, Krtap6-3, Ldhc, Lgi4, Lilrb4a, Lipc,
LOC100045292, Lrp2, Lysmd1, Map3k11, Map3k6, Map6, Masp2, Mc3r, Melk, Mip, Mir425, Mitf, Mllt11, Mmp16, Mmp7, Mns1, Mpzl2, Mre11a, Mrpl14, Mrpl42, Pip, Mstn, Mttp, Muc1, Muc5ac,
Mug2, Mup4, Myf6, Myl6, Myrf, Myzap, Mzf1, Ncf1, Ncf2, Ndc80, Nefm, Neurog2, Nppb, Odf2l, Opn1mw, Or13c7c, Or6a2, Ost4, Pah, Pcdha10, Pcsk2, Pdk4, Penk, Pfdn5, Pik3c2g,
Pipox, Pla2g10, Pou2f2, Pou3f3, Ppih, Ppp2r3c, Prap1, Prf1, Prl8a6, Prodh2, Prox1, Prss1, Prss29, Pstpip2, Ptcra, Tep1, Ptger3, Ptpn11, Purb, Rab33a, Rbmy, Rdh5, Rexo5, Rfpl4, Rgcc,
Rgs5, Rmi1, Rnaseh1, Rom1, Rrh, Ryr2, Sass6, Sdf4, Sec14l2, Sele, Sema3c, Serpinb9e, Setd1a, Setd4, Setd6, Sftpb, Sftpc, Sh3bgrl3, Shoc2, Sim1, Sirt3, Slc12a3, Slc22a1, Slc22a2, Slc46a1,
Slc7a1, Slfn3, Sntb1, Sntb2, Spn, Sprr2k, Stc1, Stmn4, Sult4a1, Sycn, Syt7, Tanc1, Tcstv6a, Tiaf2, Tinagl1, Tk2, Tlm, Tm4sf5, Tnni2, Tpst2, Traf1, Trak2, Trbv3, Trim61, Trpm1,
Tshr, Ubr1, Ugt8a, Uts2r, Vmn2r1, Vnn3, Vps13c, Zbtb48, Zfhx4, Zfp692

Down-regulated or lower (315):
Ptk6, Hspa4l, Srcin1, Ino80c, Bmpr1b, Eif4h, Zfp617, Gnptg, Siae, Fbxl5, Alx4, Pirb, Calb1, Gsta2, Igbp1b, Cnr2, F2, Krtap3-1, Gng4, Hycc2, Prmt3, Ccl17, Vipas39, Prkdc, Slc22a30,
Kif5a, AA517545, Klra2, Bdkrb2, Slc7a7, Ptgir, Dbt, Fastkd5, Sult3a1, Ankrd11, Htra3, Has3, Bcas3, Plaur, Ppp3cc, Srpx, Misfadt, Chrd, Trpc5, Txlng, AA416453, Slc6a12, Daglb, Lilrb4b, Gbp2b,
Orm3, Dio1, Ubr3, Foxd1, Cd5, Smim10l1, Cd3g, Ednrb, Ctsh, Crygc, Fbxo8, Limd2, Cyp2b10, Gna15, Siglec1, Cntn1, H2bc18, Cd5l, Atf6, D8Ertd107e, Ighv10-3, Bclaf1, LOC67527, Elavl3, Ube2l6,
Igkv6-23, Vwa7, STRA13, Rassf1, Or2h1b, Ergic2, Tcf15, LOC434035, Pacrg, Il11ra1, Nos2, Abca4, Cdx2, Hoxa10, Cdkl2, Vil1, Gm3716, Aoc3, Sema5a, IMAGE:619641, Nkx1-2, Myl7, 4933415E08Rik, Npy5r, Bmp2k,
Mrc1, Aqp2, Crxos, Ccl3, Dynlt3, Uxs1, Runx1, Col14a1, Or2h2c, Uox, Ptpn20, Ntrk2, Nmur1, Ly6f, Gbp2, Clcn1, Ncr1, Zfp354a, Ntf3, Plet1, Gck, Mcpt-ps1, Cryaa, Alox15, Gm15085,
Slc52a2, Slc22a6, Foxb1, C78532, Dnajc21, Snx13, Rnf6, Usp25, Klk1b4, Osmr, Nmb, Acsm3, Aspm, Gnb5, Drc1, Rtn2, Psmb8, Gm15987, Mapk8ip3, Gapdhs, Cpn1, Coch, Sult1b1, Dmgdh, Ddit3,
C78893, Ptger4, Kcnma1, Tex19.1, Shc3, AA517023, Kif16b, Ttc27, Saa-ps, Psg16, Brd1, Meox2, Cidea, Svs4, Selplg, Cflar, Gm7609, Gk, 1810009J06Rik, Emc4, Crhr1, Fgf15, Slc6a13, Wdr75, Pole2,
Orm2, Gpd1, Sprtn, Dlx6, Robo3, Calcr, Pth, Unc13b, Flvcr2, Cfap184, Arid3a, Mybph, Cacna2d1, Ifit3, Atp5mf, Eef1a2, Epyc, Ptpn12, Fabp2, Adm, A4galt, Sncb, Npn2, Acsm2, Resp18,
H3c14, Ly6g6d, Myo9a, S100a9, Cidec, D11Ertd326e, Scand1, Epb42, Ptgfrn, Cxcl9, Rab25, Kctd9, Mrc2, Dok1, Svs5, Ly6a, Sva, C78344, Ar, Esyt3, Ackr4, Il13, Scnm1, Cyp2j6, Afm,
Tmem229b, Trap1a, Arid3b, Gpr33, Cd72, Arhgap29, Eif2s3y, Gnasas1, Slc23a1, Rps6ka3, Defa2, Ccna1, Zfp472, Fnbp1, Art1, Padi2, Fgf8, Ly9, Serpina1a, Ahrr, Myt1, Mapk3, Psmd2, Tbr1, Gmcl1,
Kin, Plscr1, Amotl2, Zfp653, Tuba3a, Hbb-bh1, Abcb9, Tnni3, C78142, Slc7a3, Gzma, Prl2c4, Tpk1, Ndufs4, Ighg2b, Neurod4, Gzmg, Lnx1, Pla2g4f, Rbp4, Clock, Snx27, Agl, Rpgr, Prss40,
Casq1, Ntsr1, Zfp51, Repin1, Sez6l, Cdhr5, Rgr, Crp, Fam3b, Kcnj11, Rap1b, Dmrtb1, Glns-ps1, C3, Fus, Homer2, Pde8a, Ros1, Fndc7, Cdkn3, Il7, Htatip2, Klrb1c, Tgm3, Meig1,
C530030P08Rik, Mrps5, Sardh, Sult1c1, Eif2ak3, Cpeb1, Slc16a7, Nmbr, Icam1, Hao2, Gbp3, Gabra1, C77545, Gp1ba, Slc27a4

Gene list: 2,3,7,8-tetrachlorodibenzo-p-dioxin 15625 mouse GSE4873 sample 2595
Study: GSE4873
